Organism: Homo sapiens
Source: Enrichr library LINCS L1000 Chem Pert
Set type: genes differentially expressed after treatment with a drug or compound
Resource: https://clue.io/

Up-regulated or higher (55):
- IFNGR1 (interferon gamma receptor 1)
- CLIP1 (CAP-Gly domain containing linker protein 1)
- MISP (mitotic spindle positioning)
- TM9SF1 (transmembrane 9 superfamily member 1)
- CAPN10 (calpain 10)
- IER3IP1 (immediate early response 3 interacting protein 1)
- TBC1D1 (TBC1 domain family member 1)
- MTCL1 (microtubule crosslinking factor 1)
- HDAC6 (histone deacetylase 6)
- GJD2 (gap junction protein delta 2)
- DENR (density regulated re-initiation and release factor)
- CCDC30 (coiled-coil domain containing 30)
- CACNG5 (calcium voltage-gated channel auxiliary subunit gamma 5)
- ENTREP3 (endosomal transmembrane epsin interactor 3)
- FAM182B (family with sequence similarity 182 member B)
- DDR2 (discoidin domain receptor tyrosine kinase 2)
- CASP6 (caspase 6)
- IFRD1 (interferon related developmental regulator 1)
- NOX4 (NADPH oxidase 4)
- DECR1 (2,4-dienoyl-CoA reductase 1)
- TRAPPC2 (trafficking protein particle complex subunit 2)
- ALG12 (ALG12 alpha-1,6-mannosyltransferase)
- HK1 (hexokinase 1)
- CLEC4A (C-type lectin domain family 4 member A)
- ASAP2 (ArfGAP with SH3 domain, ankyrin repeat and PH domain 2)
- PPP1R7 (protein phosphatase 1 regulatory subunit 7)
- DNAH6 (dynein axonemal heavy chain 6)
- IFNW1 (interferon omega 1)
- PRR14 (proline rich 14)
- NPR1 (natriuretic peptide receptor 1)
- TAOK1 (TAO kinase 1)
- ACTL7A (actin like 7A)
- PSMD9 (proteasome 26S subunit, non-ATPase 9)
- NR4A3 (nuclear receptor subfamily 4 group A member 3)
- GRIK1 (glutamate ionotropic receptor kainate type subunit 1)
- ATF5 (activating transcription factor 5)
- RENBP (renin binding protein)
- KCNJ16 (potassium inwardly rectifying channel subfamily J member 16)
- TSKU (tsukushi, small leucine rich proteoglycan)
- CYB561 (cytochrome b561)
- ITIH4 (inter-alpha-trypsin inhibitor heavy chain 4)
- PTK2B (protein tyrosine kinase 2 beta)
- ARHGAP33 (Rho GTPase activating protein 33)
- SMNDC1 (survival motor neuron domain containing 1)
- IQCC (IQ motif containing C)
- PPFIBP2 (PPFIB scaffold protein 2)
- DCSTAMP (dendrocyte expressed seven transmembrane protein)
- CD47 (CD47 molecule)
- COL19A1 (collagen type XIX alpha 1 chain)
- KCTD7 (potassium channel tetramerization domain containing 7)
- COPZ1 (coat protein complex I subunit zeta 1)
- LHX1 (LIM homeobox 1)
- TP53AIP1 (tumor protein p53 regulated apoptosis inducing protein 1)
- CA4 (carbonic anhydrase 4)
- CACNG4 (calcium voltage-gated channel auxiliary subunit gamma 4)

Down-regulated or lower (54):
ABHD2 ADAM22 ADAM3A ADH5 ADRA1A ADRB1 AHNAK ALDOB ANGPT1 ARHGAP28 ASF1A ATP2B2 ATP6V1D B4GALT4 BSPRY C6orf62 C9 CA12 CD86 CDC45 CDKN2A CHI3L1 CHMP6 CLASP2 CMPK1
CPNE3 CREB3L1 CRYZL1 DAG1 DPP6 DYNLL1 EZH1 FBXL12 FZD8 GAPDH GFRA2 GGTLC2 GOSR2 GPR88 HPRT1 HROB HSPH1 IGFBP1 IGFBP2 IGHM INAVA KLHL21 MNAT1 MYO1F PPARG
RPN1 SESN1 TIMELESS ZNF586

Gene list: CPC006 HA1E 6H-ku-0063794-10.0
